CPC020 VCAP 24H-BRD-K81514393-10.0
Homo sapiens, Enrichr library LINCS L1000 Chem Pert

Set type: genes differentially expressed after treatment with a drug or compound
Resource: https://clue.io/

Up-regulated or higher (47):
- CLTA (clathrin light chain A)
- CLU (clusterin)
- NAXD (NAD(P)HX dehydratase)
- DLGAP4 (DLG associated protein 4)
- CA12 (carbonic anhydrase 12)
- DPT (dermatopontin)
- ITGB5 (integrin subunit beta 5)
- DNAJC9 (DnaJ heat shock protein family (Hsp40) member C9)
- BTF3P11 (basic transcription factor 3 pseudogene 11)
- ARHGAP28 (Rho GTPase activating protein 28)
- ETF1 (eukaryotic translation termination factor 1)
- MIA2 (MIA SH3 domain ER export factor 2)
- ATP5PF (ATP synthase peripheral stalk subunit F6)
- LOXL1 (lysyl oxidase like 1)
- CLPX (caseinolytic mitochondrial matrix peptidase chaperone subunit X)
- CHL1 (cell adhesion molecule L1 like)
- ENSA (endosulfine alpha)
- ASAP3 (ArfGAP with SH3 domain, ankyrin repeat and PH domain 3)
- MSH6 (mutS homolog 6)
- AKR1C3 (aldo-keto reductase family 1 member C3)
- NOTCH1 (notch receptor 1)
- DNAJB4 (DnaJ heat shock protein family (Hsp40) member B4)
- CFAP45 (cilia and flagella associated protein 45)
- BATF (basic leucine zipper ATF-like transcription factor)
- DAP (death associated protein)
- SPP1 (secreted phosphoprotein 1)
- GNB5 (G protein subunit beta 5)
- EP400 (E1A binding protein p400)
- ACBD3 (acyl-CoA binding domain containing 3)
- ING1 (inhibitor of growth family member 1)
- CBFA2T2 (CBFA2/RUNX1 partner transcriptional co-repressor 2)
- CEP68 (centrosomal protein 68)
- ENDOU (endonuclease, poly(U) specific)
- DSG2 (desmoglein 2)
- CHRDL1 (chordin like 1)
- IDH2 (isocitrate dehydrogenase (NADP(+)) 2)
- GHR (growth hormone receptor)
- CDK2 (cyclin dependent kinase 2)
- GMNN (geminin DNA replication inhibitor)
- BLTP1 (bridge-like lipid transfer protein family member 1)
- INF2 (inverted formin 2)
- CRISP1 (cysteine rich secretory protein 1)
- FAH (fumarylacetoacetate hydrolase)
- LMF2 (lipase maturation factor 2)
- GAPDH (glyceraldehyde-3-phosphate dehydrogenase)
- IL21R (interleukin 21 receptor)
- CIZ1 (CDKN1A interacting zinc finger protein 1)

Down-regulated or lower (8):
AGK BHMT2 CIAO3 DENND3 EDA GLP2R IL1B WASHC3
